Set: GFOD2
Species: Homo sapiens
Database: Harmonizome dataset CM4AI KOLF21J CRISPRi Gene Perturbation Atlas
Description: glucose-fructose oxidoreductase domain containing 2.  (NCBI Entrez Gene Database, 81577)
Set type: gene perturbation
Association: gene-gene perturbation associations by differential expression of gene A following perturbation of gene B
Measurement: gene expression by RNA-seq

Increased expression (226):
PDILT, RELN, PIK3R6, C5orf46, SLC2A5, TMPRSS4, ANXA8, PDE7B, LOC124900192, FABP1, RNF113B, BRDT, RSAD2, AMER3, ARHGDIB, APOF, PRG2, EFCC1, LGR5, PLCD4, LMX1B, SQOR, THSD8, SP5, CRB1,
TRIM15, PTGS2, MYO1G, NXPH2, AIRE, TXNDC8, GPR52, CFHR5, MS4A4A, CD6, THSD1, INHBC, CSRP3, LRRD1, TMEM151A, HBB, ASB17, TNFSF10, IL2RA, MROH2B, PTGER1, BIRC7, CYP4F12, COL8A2, NAA11,
HES7, LYZL6, TM4SF20, SKOR2, OR2AG2, UCP3, CELA3B, SIGLEC1, TNFRSF9, CTXND1, ROPN1L, AANAT, FFAR1, DUSP8, STX11, PKD2L1, SMLR1, MYZAP, MYEOV, MCHR2, C3AR1, GBP6, RHEX, LHFPL7, GLYATL1B,
H1-8, INKA1, ANKRD40CL, ALPG, CCDC9B, OTOS, KHDC1L, OR7D2, BHLHA9, TFEC, LRIT3, ULBP2, GTSF1, MAGEB1, CCDC17, FOXD2, ACOT1, GDF10, SLC45A2, KCNT1, PRG4, ROPN1, PNPLA1, LRRC72, OOSP1,
IL1RN, PTH, BARX1, EXOC3L1, HHEX, CALHM3, HCAR1, DMBT1, FSHR, UTS2B, C9orf50, SUN3, ABCA10, EPO, CHRM1, MAP2, FGF16, SPATA4, GPBAR1, ITGB2, LRRC74B, APOL3, CMTM5, MS4A7, WFDC6,
C11orf91, SULT2A1, ABTB1, SPINK9, CLDN34, OTOP2, NIM1K, CH25H, CCL22, MYF6, ITGBL1, ACOX2, C16orf78, PSKH2, MUC17, TRPM8, LHX2, ST18, OIT3, LOC105378220, MEIS1, LMX1A, CAMK1G, ERAP2, HES2,
LAMB4, CLCF1, WNT6, PSMA8, OSR1, DHRS12, MYL4, CD80, AIPL1, SPACA5, MPP4, C22orf31, SLX1B, OR10G8, HMGB4, AOC1, SLC10A5, CYTIP, PLCG2, LURAP1L, KIF20B, ABCC3, CUX1, WDR44, YDJC,
HLA-DMA, INAVA, FNDC3A, DPH7, PIPOX, SRA1, RELL1, LMLN, ARHGEF25, MOSPD3, R3HCC1, ZMYM5, H2AC14, DZANK1, SPON2, CHODL, RERGL, SLC37A1, RUFY4, AASDHPPT, B4GALNT1, TNS4, GRB14, IQCH, SCG2,
TM7SF3, HCRT, CACNG6, IGDCC3, GNA13, CATSPER2, MRPS30, CENPT, FAM120B, ACSL6, HS3ST2, PGBD4, GCFC2, NBPF8, H3-7, SFTPD, SLC52A1, TRPM4, SDR42E2, PCDHA5, CBX5, HS3ST1, NT5C2, GGH, GABRA5,
CDK15

Decreased expression (129):
- FZD9 (frizzled class receptor 9)
- CASS4 (Cas scaffold protein family member 4)
- GPRC5D (G protein-coupled receptor class C group 5 member D)
- PCDHGB1 (protocadherin gamma subfamily B, 1)
- LOC390937
- CD300A (CD300a molecule)
- TEX29 (testis expressed 29)
- RSPH14 (radial spoke head 14 homolog)
- PLK5 (polo like kinase 5 (inactive))
- PI4K2A (phosphatidylinositol 4-kinase type 2 alpha)
- S100Z (S100 calcium binding protein Z)
- C17orf107 (chromosome 17 open reading frame 107)
- ZMYND12 (zinc finger MYND-type containing 12)
- TFPI (tissue factor pathway inhibitor)
- MSX2 (msh homeobox 2)
- TSKS (testis specific serine kinase substrate)
- SULT1A3 (sulfotransferase family 1A member 3)
- GFAP (glial fibrillary acidic protein)
- RNF39 (ring finger protein 39)
- SLC25A45 (solute carrier family 25 member 45)
- TNFRSF6B (TNF receptor superfamily member 6b)
- NPAP1 (nuclear pore associated protein 1)
- TAS2R46 (taste 2 receptor member 46)
- ADAM20 (ADAM metallopeptidase domain 20)
- TNS1-AS1 (TNS1 antisense RNA 1)
- KCNIP3 (potassium voltage-gated channel interacting protein 3)
- RTL5 (retrotransposon Gag like 5)
- CALR3 (calreticulin 3)
- ERFE (erythroferrone)
- FAM90A1 (family with sequence similarity 90 member A1)
- MOG (myelin oligodendrocyte glycoprotein)
- MSMP (microseminoprotein, prostate associated)
- CLDN14 (claudin 14)
- TYR (tyrosinase)
- FIBIN (fin bud initiation factor homolog)
- MTMR11 (myotubularin related protein 11)
- STARD6 (StAR related lipid transfer domain containing 6)
- PRRT1B (proline rich transmembrane protein 1B)
- LOC124906010 (uncharacterized LOC124906010)
- ZFP92 (ZFP92 zinc finger protein)
- CD53 (CD53 molecule)
- STAC2 (SH3 and cysteine rich domain 2)
- PRCP (prolylcarboxypeptidase)
- UNC13D (unc-13 homolog D)
- LSAMP (limbic system associated membrane protein)
- DCAF8 (DDB1 and CUL4 associated factor 8)
- NGEF (neuronal guanine nucleotide exchange factor)
- CCDC169 (coiled-coil domain containing 169)
- CD320 (CD320 molecule)
- CENPVL3 (centromere protein V like 3)
- PPL (periplakin)
- TMOD1 (tropomodulin 1)
- TDRD12 (tudor domain containing 12)
- SLC39A9 (solute carrier family 39 member 9)
- CCDC92 (coiled-coil domain containing 92)
- CKMT1B (creatine kinase, mitochondrial 1B)
- ANGPT2 (angiopoietin 2)
- CACNG4 (calcium voltage-gated channel auxiliary subunit gamma 4)
- TOM1 (target of myb1 membrane trafficking protein)
- PRKX (protein kinase cAMP-dependent X-linked catalytic subunit)
- DNAJC25 (DnaJ heat shock protein family (Hsp40) member C25)
- KCNC1 (potassium voltage-gated channel subfamily C member 1)
- AFP (alpha fetoprotein)
- PCDH20 (protocadherin 20)
- GAR1 (GAR1 ribonucleoprotein)
- DCXR (dicarbonyl and L-xylulose reductase)
- SFMBT2 (Scm like with four mbt domains 2)
- LRRC20 (leucine rich repeat containing 20)
- VLDLR (very low density lipoprotein receptor)
- RNF214 (ring finger protein 214)
- RALB (RAS like proto-oncogene B)
- GFOD2 (Gfo/Idh/MocA-like oxidoreductase domain containing 2)
- GGA3 (golgi associated, gamma adaptin ear containing, ARF binding protein 3)
- TBC1D10B (TBC1 domain family member 10B)
- GGCT (gamma-glutamylcyclotransferase)
- HAPLN1 (hyaluronan and proteoglycan link protein 1)
- MED27 (mediator complex subunit 27)
- GPM6B (glycoprotein M6B)
- POLN (DNA polymerase nu)
- DLX4 (distal-less homeobox 4)
- PCDHB4 (protocadherin beta 4)
- LGALS9 (galectin 9)
- BRICD5 (BRICHOS domain containing 5)
- IDUA (alpha-L-iduronidase)
- INHBA (inhibin subunit beta A)
- PKD1L1 (polycystin 1 like 1, transient receptor potential channel interacting)
- MAP7D3 (MAP7 domain containing 3)
- CREG2 (cellular repressor of E1A stimulated genes 2)
- ADAT2 (adenosine deaminase tRNA specific 2)
- SCARF1 (scavenger receptor class F member 1)
- TATDN1 (TatD DNase domain containing 1)
- HNRNPD (heterogeneous nuclear ribonucleoprotein D)
- MDH1B (malate dehydrogenase 1B)
- TPR (translocated promoter region, nuclear basket protein)
- UBA3 (ubiquitin like modifier activating enzyme 3)
- MORF4L1 (mortality factor 4 like 1)
- PHYHIPL (phytanoyl-CoA 2-hydroxylase interacting protein like)
- C11orf96 (chromosome 11 open reading frame 96)
- KLHL10 (kelch like family member 10)
- BTLA (B and T lymphocyte associated)
- HS3ST3B1 (heparan sulfate-glucosamine 3-sulfotransferase 3B1)
- KLF5 (KLF transcription factor 5)
- TNK1 (tyrosine kinase non receptor 1)
- IER3IP1 (immediate early response 3 interacting protein 1)
- GBF1 (golgi brefeldin A resistant guanine nucleotide exchange factor 1)
- CCDC144A (coiled-coil domain containing 144A)
- PTPRE (protein tyrosine phosphatase receptor type E)
- ABHD16A (abhydrolase domain containing 16A, phospholipase)
- TMEM164 (transmembrane protein 164)
- RRM2 (ribonucleotide reductase regulatory subunit M2)
- LMCD1 (LIM and cysteine rich domains 1)
- ZFHX2 (zinc finger homeobox 2)
- ACAP3 (ArfGAP with coiled-coil, ankyrin repeat and PH domains 3)
- GSTP1 (glutathione S-transferase pi 1)
- TENT5B (terminal nucleotidyltransferase 5B)
- SNRPB2 (small nuclear ribonucleoprotein polypeptide B2)
- SNRPB (small nuclear ribonucleoprotein polypeptides B and B1)
- TGFBR3 (transforming growth factor beta receptor 3)
- CPNE1 (copine 1)
- PRKACB (protein kinase cAMP-activated catalytic subunit beta)
- FCHO1 (FCH and mu domain containing endocytic adaptor 1)
- BACE1 (beta-secretase 1)
- LYRM1 (LYR motif containing 1)
- EIF2B3 (eukaryotic translation initiation factor 2B subunit gamma)
- BTD (biotinidase)
- RPRD2 (regulation of nuclear pre-mRNA domain containing 2)
- CDH9 (cadherin 9)
- ILDR2 (immunoglobulin like domain containing receptor 2)
- PRKRA (protein activator of interferon induced protein kinase EIF2AK2)
